Organism: Mus musculus
Source: Enrichr library RummaGEO DrugPerturbations 2025
Set type: genes differentially expressed after treatment with a drug or compound
Resource: https://rummageo.com/

Up-regulated or higher (7):
- Ackr4 (atypical chemokine receptor 4)
- Cacng6 (calcium channel, voltage-dependent, gamma subunit 6)
- Dnah8 (dynein, axonemal, heavy chain 8)
- Glo1 (glyoxalase 1)
- Magohb (mago homolog B, exon junction complex core component)
- Mmut (methylmalonyl-Coenzyme A mutase)
- Rdh13 (retinol dehydrogenase 13 (all-trans and 9-cis))

Down-regulated or lower (7):
- Cripto (cripto, EGF-CFC family member)
- Poc1a (POC1 centriolar protein A)
- Abhd14a (abhydrolase domain containing 14A)
- Eps8l1 (EPS8 signaling adaptor L1)
- Ehd3 (EH-domain containing 3)
- Rps18 (ribosomal protein S18)
- Fam234b (family with sequence similarity 234, member B)

Gene list: GSE200189,GSE200255 0 V 5 COCAINE MOUSE
Study: GSE200189, GSE200255
